Organism: Homo sapiens
Source: Harmonizome dataset NIBR DRUG-seq U2OS MoA Box Gene Expression Profiles
Set type: drug perturbation
Association: gene-drug perturbation associations by differential expression of gene following drug perturbation
Measurement: gene expression by RNA-seq

Increased expression (8):
- PPDPF (pancreatic progenitor cell differentiation and proliferation factor)
- TMEM258 (transmembrane protein 258)
- CDC20 (cell division cycle 20)
- LGALS1 (galectin 1)
- CPNE9 (copine family member 9)
- GOLGA7B (golgin A7 family member B)
- RPLP2 (ribosomal protein lateral stalk subunit P2)
- RPS5 (ribosomal protein S5)

Decreased expression (63):
- OXSR1 (oxidative stress responsive kinase 1)
- RABEPK (Rab9 effector protein with kelch motifs)
- NIPSNAP3A (nipsnap homolog 3A)
- TMED2 (transmembrane p24 trafficking protein 2)
- ATG5 (autophagy related 5)
- PRIM1 (DNA primase subunit 1)
- BOLA3 (bolA family member 3)
- COMMD3-BMI1 (COMMD3-BMI1 readthrough)
- BCAS2 (BCAS2 pre-mRNA processing factor)
- PFDN4 (prefoldin subunit 4)
- ARL8B (ARF like GTPase 8B)
- ZMYM3 (zinc finger MYM-type containing 3)
- QSER1 (glutamine and serine rich 1)
- FLRT2 (fibronectin leucine rich transmembrane protein 2)
- BBIP1 (BBSome interacting protein 1)
- POU2F1 (POU class 2 homeobox 1)
- L3HYPDH (trans-L-3-hydroxyproline dehydratase)
- CCDC34 (coiled-coil domain containing 34)
- EMB (embigin)
- IL13RA1 (interleukin 13 receptor subunit alpha 1)
- AZIN1 (antizyme inhibitor 1)
- TMEM41B (transmembrane protein 41B)
- ABHD10 (abhydrolase domain containing 10, depalmitoylase)
- NDUFS1 (NADH:ubiquinone oxidoreductase core subunit S1)
- TGFB2 (transforming growth factor beta 2)
- KLHL5 (kelch like family member 5)
- KIF9 (kinesin family member 9)
- BTN2A1 (butyrophilin subfamily 2 member A1)
- CAMK2N1 (calcium/calmodulin dependent protein kinase II inhibitor 1)
- HNRNPDL (heterogeneous nuclear ribonucleoprotein D like)
- ZMIZ1 (zinc finger MIZ-type containing 1)
- SDCBP (syndecan binding protein)
- MAP3K13 (mitogen-activated protein kinase kinase kinase 13)
- CHORDC1 (cysteine and histidine rich domain containing 1)
- SEMA3C (semaphorin 3C)
- FAM111A (FAM111 trypsin like peptidase A)
- SEPTIN3 (septin 3)
- PRKD3 (protein kinase D3)
- HUNK (hormonally up-regulated Neu-associated kinase)
- SMAD5 (SMAD family member 5)
- TUBGCP4 (tubulin gamma complex component 4)
- ALDH3A2 (aldehyde dehydrogenase 3 family member A2)
- MSMO1 (methylsterol monooxygenase 1)
- TMPO (thymopoietin)
- WDTC1 (WD and tetratricopeptide repeats 1)
- DEK (DEK proto-oncogene)
- ATP1B1 (ATPase Na+/K+ transporting subunit beta 1)
- DDX52 (DExD-box helicase 52)
- NDFIP2 (Nedd4 family interacting protein 2)
- RNF168 (ring finger protein 168)
- HNRNPLL (heterogeneous nuclear ribonucleoprotein L like)
- SMURF2 (SMAD specific E3 ubiquitin protein ligase 2)
- DNAJB6 (DnaJ heat shock protein family (Hsp40) member B6)
- CYB5A (cytochrome b5 type A)
- SLK (STE20 like kinase)
- KLF3 (KLF transcription factor 3)
- ERV3-1 (endogenous retrovirus group 3 member 1, envelope)
- DONSON (DNA replication fork stabilization factor DONSON)
- WEE1 (WEE1 G2 checkpoint kinase)
- FRMD6 (FERM domain containing 6)
- RBSN (rabenosyn, RAB effector)
- TMEM123 (transmembrane protein 123)
- ADAM10 (ADAM metallopeptidase domain 10)

Gene list: BF-69-DN58_0.1uM
Dose=0.1uM (Novartis)
